# CPC016 MCF7 6H-guggulsterone-10.0

Organism: Homo sapiens
Source: Enrichr library LINCS L1000 Chem Pert
Set type: genes differentially expressed after treatment with a drug or compound
Resource: https://clue.io/

Up-regulated or higher (46):
EP300, ERGIC3, CCNF, KANSL1L, CLN3, FN1, PTK2B, RAB11FIP2, SSBP2, FPR3, USP14, APBB2, AMZ2, CASKIN2, BNC2, GNAI3, ESR1, HEMK1, CDHR1, FANCI, HSPH1, ERG, ERLIN1, PROS1, LOXL1,
CCNL2, ANKRD12, HLTF, C2orf68, C6orf62, NR2C2, BBS4, CIB2, SYNGR3, AMT, TMEM258, AGL, NOTCH1, ALDOB, CENPM, LYRM1, MELK, CD81, MBNL2, DNAH3, ARRB2

Down-regulated or lower (54):
ZSWIM1, ALDH9A1, PRNP, CLEC1B, NPM1, DSN1, CCR1, PPIA, ANGEL2, ZNF83, PDE4DIP, IFT81, HAVCR1, IFNA14, ALDOA, NR2E3, SYNRG, HUNK, KIF22, WASHC3, CYLD, LILRA5, DKFZP434A062, TGFBR2, FPGS,
HAX1, DPYSL4, HMOX1, NRG1, KCNJ12, ADAMTS8, PTMA, DTNA, PVALB, TBC1D1, HLA-DRA, COPS7B, NR4A2, ETAA1, ZNF821, RENBP, PVR, ZNF862, COPS8, PSORS1C2, KNG1, ZSCAN5A, ITPR1, H2BC8, IFT74,
TDRD3, ADAMTS7, HUS1, LINC01565
